Organism: Homo sapiens
Source: Harmonizome dataset NIBR DRUG-seq U2OS MoA Box Gene Expression Profiles
Set type: drug perturbation
Association: gene-drug perturbation associations by differential expression of gene following drug perturbation
Measurement: gene expression by RNA-seq

Increased expression (153):
CDC20, SNU13, SNRPB, KRT17, ATOX1, TAGLN, COX8A, TSPO, EIF6, KRT18, SRMS, SLC3A2, PYCR1, HSD17B10, EIF5AL1, RPL37A, TIMP1, TRAP1, CCNI, MT2A, CIB1, VPS28, MPG, GALE, UBXN1,
NME1, PDLIM4, TUFM, RPS28, MFSD2B, S100A6, FUOM, SMAGP, UPP1, TMEM109, NDUFA9, TNNT1, EPHA2, RUVBL2, HMGA1, PLEC, ADRM1, AP2S1, RPL18, TPM2, RHOF, RANGAP1, FARSA, CSRP1, MVP,
HRNR, RPL38, CCT7, YDJC, C11orf24, IMPDH2, MYDGF, LMNA, AMPD2, MT1E, LINC02762, SEC61A1, TOMM40, NDUFA3, MAP7D1, RPS29, ASL, UBB, MAPKAPK2, PQBP1, RPS15, RPL18A, MRPS34, PHLDA2, NOC4L,
NDUFA13, RPS27, NUDT1, SSNA1, TRPM2, COX6B1, TBL3, FASTKD4, WDR46, RHOG, CLTB, NHP2, NDUFB10, SNRPD2, ZNF593, BOP1, IPO4, MYL2, SSR4, PAFAH1B3, NOP16, PES1, C19orf33, MAPKAPK3, HYAL2,
ZYX, BUD23, RABAC1, MTLN, NIBAN2, SCAMP3, OGFR, GNG5, HSPBP1, CIAO2B, ROMO1, GAPDH, AGPAT2, TMEM205, DPF3, S100A2, CCDC85B, INTS11, MRPS21, KISS1, PTGES2, SDC4, SPRR2D, ARFGAP1, LSR,
ARPC4-TTLL3, DNLZ, TIMM13, FAAP20, TXNRD2, GUK1, LSM7, TMEM258, WDR13, RRP7A, RPS19BP1, SLAMF7, EIF3C, SLC12A9, TGM2, SCAND1, RPLP2, EXOSC4, RPLP1, SIGIRR, ERCC1, NTMT1, ITGA3, POLR2F, AUP1,
TPGS1, RRP9, PLPP2

Decreased expression (175):
DHRS2, TPT1, TUBB, CLPTM1L, PCLAF, RRM2, TPM1, SSBP3, ALOX5, TSPYL5, AKT3, EEF1A1, RPS4X, RPS8, MAGED1, CASP6, UBE2V1, NDN, TYMS, NPC2, STARD7, SMIM29, CLDND1, MN1, APOBEC3B,
USP42, STMN1, LRRC37B, RPL23, SRP14, DUT, MORF4L1, C18orf32, SNX7, RPL5, TPGS2, EIF4G2, EXOSC8, BUB1, EID1, ERG28, TMPO, NHSL2, PCYOX1L, RPS6, FTH1, YBX1, ARL6IP1, BNIP2, JPH4,
PINK1, MCM7, YWHAH, VBP1, CSTF2T, SRSF3, EDN2, MTHFD2, BNIP3L, GNPAT, YWHAQ, ATRX, RETREG3, RPS12, ANAPC13, FAM111A, RPL12, TMEM106C, PGM1, PFN2, MCUB, NAB1, GNAS, TRUB1, BEST1,
SEC22A, PAPSS1, ENC1, SRSF5, PTCD3, RAB33B, SRP9, USP14, SECISBP2, PFDN5, ASB8, GLYAT, CCDC34, SYAP1, ABHD10, SPARC, BEX4, MSMO1, TRIR, MAT2B, IDH1, BLOC1S6, SYNGAP1, RBBP7, TRAF5,
KTN1, ABI2, FSTL1, TTF2, ATAD2, IL6ST, BRD3, ORMDL1, ZSCAN32, TAF9, ALDH9A1, HSPA1A, ACTL6A, HACD3, USP21, IDH2, PCNT, PTMA, TUBB4B, KIF5C, FAM156B, CPA4, SIN3A, NFKBIA, DNAJB2,
TP53INP2, ETAA1, TUBA1A, DHX57, SV2A, HDAC6, UNG, GUF1, VIRMA, MSANTD4, SPECC1, CCNG1, MTUS1, RAVER2, WRNIP1, HEXD, LNP1, LOXL4, NAP1L1, ACO1, MXI1, PIGX, PRKCI, RAB6A, MTPN,
NAXD, KLHL5, IL13RA1, CHMP5, CALM2, RPS3A, EHBP1, HAUS1, HSDL2, BTBD1, PCNX1, PHTF2, SMU1, PTP4A3, RBM5, UBE2E3, DAND5, CDK1, PSMA1, TP53BP1, SOS1, PDIA3, ATP5PD, SERINC1, SMIM10L1

Set: BD-50-HU68_1uM
Dose=1uM, Meclizine, PCYT2 inhibitor targeting NR1I3, PCYT2 (Novartis, 4034)
Link: https://pubchem.ncbi.nlm.nih.gov/compound/4034
